# CPC001 HCC515 6H-na-tosyl-lys chloromethyl ketone, hydrochloride-10.0

Organism: Homo sapiens
Source: Enrichr library LINCS L1000 Chem Pert
Set type: genes differentially expressed after treatment with a drug or compound
Resource: https://clue.io/

Up-regulated or higher (78):
CDHR1, ABCA1, ATXN7L1, CD207, DRD1, CTRB2, C6orf62, ESR1, ARFIP2, FAM149B1, TRIM23, BAG4, AMT, ADRA1A, GNRHR, PRKAR1B, CNNM3, ASGR2, ANK1, KIF1B, ARIH1, BOP1, RANBP3, DEXI, NIT1,
CIB2, ARRB2, APEH, IL16, EP300, CLN5, AK2, EPS8, DUSP7, FBXW10B, BHMT, HEG1, FN1, CCZ1, ERVMER34-1, HTATSF1, ZW10, CIRBP, BAZ2A, NFATC3, RIPOR1, DSCR4, CPN2, DNTTIP2, ITFG1,
AAK1, ANKRD12, IFNAR1, ERAP1, BTD, CEP97, DEPDC1, PCCB, ALDOB, PTK2B, H2AC11, PSMD10, COPZ2, RUSF1, NUP188, ASF1A, MSX1, IFNA2, AMZ2, LOXL1, APBB2, NAALAD2, CD58, CBLL1, NPBWR2,
NOX4, B3GALT1, ADM

Down-regulated or lower (105):
- ABCB6 (ATP binding cassette subfamily B member 6 (LAN blood group))
- ABR (ABR activator of RhoGEF and GTPase)
- ACO2 (aconitase 2)
- AGPAT2 (1-acylglycerol-3-phosphate O-acyltransferase 2)
- AKAP13 (A-kinase anchoring protein 13)
- AKR1C1 (aldo-keto reductase family 1 member C1)
- ALDH9A1 (aldehyde dehydrogenase 9 family member A1)
- ALDOA (aldolase, fructose-bisphosphate A)
- ALPK1 (alpha kinase 1)
- ANKRA2 (ankyrin repeat family A member 2)
- ANXA11 (annexin A11)
- ARHGAP19 (Rho GTPase activating protein 19)
- ARHGAP22 (Rho GTPase activating protein 22)
- ATP9A (ATPase phospholipid transporting 9A)
- B4GALT7 (beta-1,4-galactosyltransferase 7)
- BAZ2A (bromodomain adjacent to zinc finger domain 2A)
- BEX4 (brain expressed X-linked 4)
- BPESC1 (blepharophimosis, epicanthus inversus and ptosis candidate 1)
- BRD3OS (BRD3 opposite strand)
- BTF3P11 (basic transcription factor 3 pseudogene 11)
- BZW1 (basic leucine zipper and W2 domains 1)
- CACYBP (calcyclin binding protein)
- CALY (calcyon neuron specific vesicular protein)
- CCDC40 (coiled-coil domain 40 molecular ruler complex subunit)
- CD7 (CD7 molecule)
- CFLAR (CASP8 and FADD like apoptosis regulator)
- CLEC1B (C-type lectin domain family 1 member B)
- CNOT3 (CCR4-NOT transcription complex subunit 3)
- CNOT8 (CCR4-NOT transcription complex subunit 8)
- COCH (cochlin)
- CYSLTR2 (cysteinyl leukotriene receptor 2)
- DNAJC6 (DnaJ heat shock protein family (Hsp40) member C6)
- DPT (dermatopontin)
- DYRK1B (dual specificity tyrosine phosphorylation regulated kinase 1B)
- EIF5A (eukaryotic translation initiation factor 5A)
- EIF5B (eukaryotic translation initiation factor 5B)
- GJD2 (gap junction protein delta 2)
- GK2 (glycerol kinase 2)
- GLRX (glutaredoxin)
- HADH (hydroxyacyl-CoA dehydrogenase)
- HNRNPA3 (heterogeneous nuclear ribonucleoprotein A3)
- HNRNPD (heterogeneous nuclear ribonucleoprotein D)
- HUS1 (HUS1 checkpoint clamp component)
- ID3 (inhibitor of DNA binding 3)
- IFI44L (interferon induced protein 44 like)
- IFNA14 (interferon alpha 14)
- IGFALS (insulin like growth factor binding protein acid labile subunit)
- IGFBP1 (insulin like growth factor binding protein 1)
- IGFBP6 (insulin like growth factor binding protein 6)
- IL22RA1 (interleukin 22 receptor subunit alpha 1)
- ITGB4 (integrin subunit beta 4)
- JPT2 (Jupiter microtubule associated homolog 2)
- KCNQ2 (potassium voltage-gated channel subfamily Q member 2)
- KDM3A (lysine demethylase 3A)
- KIF3B (kinesin family member 3B)
- KNG1 (kininogen 1)
- LAMA4 (laminin subunit alpha 4)
- LILRA5 (leukocyte immunoglobulin like receptor A5)
- LIN7A (lin-7 cell polarity scaffold A)
- LMX1B (LIM homeobox transcription factor 1 beta)
- LOXL3 (lysyl oxidase like 3)
- LSM14A (LSM14A mRNA processing body assembly factor)
- MARS1 (methionyl-tRNA synthetase 1)
- MTCL1 (microtubule crosslinking factor 1)
- NAV2 (neuron navigator 2)
- NCAPD2 (non-SMC condensin I complex subunit D2)
- NEU2 (neuraminidase 2)
- NOX1 (NADPH oxidase 1)
- NPR2 (natriuretic peptide receptor 2)
- NR2E3 (nuclear receptor subfamily 2 group E member 3)
- NRG1 (neuregulin 1)
- NRIP2 (nuclear receptor interacting protein 2)
- NRIP3 (nuclear receptor interacting protein 3)
- NRP1 (neuropilin 1)
- NRTN (neurturin)
- OR10J1 (olfactory receptor family 10 subfamily J member 1)
- PBX1 (PBX homeobox 1)
- PDE4DIP (phosphodiesterase 4D interacting protein)
- PDZK1 (PDZ domain containing 1)
- PHC1 (polyhomeotic homolog 1)
- PMEPA1 (prostate transmembrane protein, androgen induced 1)
- PPFIBP2 (PPFIB scaffold protein 2)
- PPP1CA (protein phosphatase 1 catalytic subunit alpha)
- PPP1R14B (protein phosphatase 1 regulatory inhibitor subunit 14B)
- PRAF2 (PRA1 domain family member 2)
- PRDM16 (PR/SET domain 16)
- PROM1 (prominin 1)
- PSMD2 (proteasome 26S subunit ubiquitin receptor, non-ATPase 2)
- PTGDR (prostaglandin D2 receptor)
- PTPRC (protein tyrosine phosphatase receptor type C)
- PVR (PVR cell adhesion molecule)
- RABEPK (Rab9 effector protein with kelch motifs)
- RELB (RELB proto-oncogene, NF-kB subunit)
- TBC1D13 (TBC1 domain family member 13)
- TBC1D30 (TBC1 domain family member 30)
- TCP10L3 (t-complex 10 like 3 (pseudogene))
- TG (thyroglobulin)
- TM9SF1 (transmembrane 9 superfamily member 1)
- TOX4 (TOX high mobility group box family member 4)
- TP53BP1 (tumor protein p53 binding protein 1)
- XK (X-linked Kx blood group antigen, Kell and VPS13A binding protein)
- ZNF148 (zinc finger protein 148)
- ZNF821 (zinc finger protein 821)
- ZNF862 (zinc finger protein 862)
- ZNRF4 (zinc and ring finger 4)
